# YY2 KD HUMAN GSE14964 CREEDSID GENE 517 UP

Organism: Homo sapiens
Source: ChEA3 benchmark signatures
Content: genes that go up after a single transcription factor is knocked out, knocked down or overexpressed (GEO study)

Genes (178):
EEF1A1P9, BLVRB, MEOX1, SLIRP, DBI, PSCA, TUBB3, AKR1B1, S100A4, TUBG1, RPL27A, SNRPF, TUBA1B, H2BC12, RPS27, UQCRQ, H2BC5, NDUFB11, PSMB6, LGALS1, ARPC3, TMA7, PGAM1, SNRPG, ACTB,
YWHAE, GPX1, SH3BGRL3, NDUFB4, RPS13, PKM, S100P, TBCA, GNG11, COTL1, COX6C, RPL27, PCLAF, RPS24, RPL24, RPS21, RPS27A, LMNB1, RPL32, BASP1, COX7C, COX6A1, MT-ND4, RPLP1, EFEMP1,
PPIA, ATP5MC3, NDUFB1, PSMB5, HNRNPA3, COXFA4, RPL37A, HSP90AA1, MYL6, MALAT1, PPP1CB, PSMD14, ALDOA, LDHB, POLR2L, FTL, RPS18, NME7, FTH1, CFL1, CD59, ATP5MK, HSPB1, FTH1P5, ANXA2P2,
SEM1, KRT8, TXNDC5, PIR, B2M, TXN, AKR1C3, HSPA1A, PTMA, G6PD, HSPE1, NDUFA1, TSPAN8, RPS2, TMSB4X, NDUFAB1, SRP14, COL5A1, NDUFS5, TMSB10, MT-ATP6, HINT1, POMP, MRPL13, RPL31,
S100A6, MT2A, H19, TGFBI, SERPINB5, ANXA1, GPX4, SKP1, FOLR1, RPS27L, CDA, RPL39, MT-CO2, S100A16, MT-ND2, NDUFA12, DYNLL1, UBC, RPS20, GAPDH, RPL38, RPL41, GLRX2, NME1-NME2, SOD1,
PTMAP5, TUBA4A, ACOT13, S100A10, S100A11, HEG1, ATP1B1, EEIG2, DCAF6, NDUFC1, HSPA8, COX7B, RPL35, RPSA, ATP5F1E, UBB, KRT18, RPS17, BEX3, MT-CO1, CIAO2A, LBR, TPT1, NME1, LXN,
OAZ1, LDHA, H3P6, MT-ND3, GNG5, TUBA1C, RPL23A, PPIB, COX8A, PRR13, ANXA2, ATP5IF1, TM4SF1, RPL6, PSMB3, TOB1, HSPA1B, MGST3, TUBB4B, TXNDC17, CD63, PRDX1, CRIP1, PFN1, PLOD2,
EEF1A1, MIR1244-3, H2BC12L
